CPC014 HA1E 6H-BRD-A06929388-10.0
Homo sapiens, Enrichr library LINCS L1000 Chem Pert

Set type: genes differentially expressed after treatment with a drug or compound
Resource: https://clue.io/

Up-regulated or higher (100):
AAGAB, ABHD5, ACO2, ADAM11, ADH5, ANGEL2, AOX1, AP3S2, APBA1, APOC1, ARHGEF10, ARIH1, ASAP2, ATP5F1D, ATP6V0A1, AURKA, BMP10, C11orf71, C1orf35, C3, C5, CA4, CAPN10, CBLL1, CCKBR,
CCL25, CCND1, CDH3, CENPC, CLDN15, CORO1A, CPN2, CTF1, CYP2W1, CYP51A1, DENR, DICER1, DMWD, DOCK9, ELAC2, ELOVL2, EPOR, ERG, EZH2, FAM149B1, FOXC2, GINS4, GPD2, HDAC6, HEMK1,
HNF4G, HSD17B11, HSP90B1, HSPB1, HSPH1, IFRD1, IGHM, IKBKB, IKBKE, INTS9, IPPK, KIF5C, KLHL27, KLHL9, KXD1, LAMB4, LLPH, MAPRE3, MELK, MNAT1, MPIG6B, NCR1, NEUROG3, NFATC3, NOSIP,
NREP, NRG1, NUP62, NUSAP1, PAX8, PHGDH, PLA2G2E, PMAIP1, PPP1R14B, PTK2B, REEP5, RELB, RFC2, RPA2, SLC14A2, SLC19A4P, TAF4, TBC1D1, TJAP1, TMT1A, TRIM13, UBE2C, UBQLN2, UMPS, ZNF586

Down-regulated or lower (48):
- EGFR (epidermal growth factor receptor)
- DYNLL1 (dynein light chain LC8-type 1)
- CFLAR (CASP8 and FADD like apoptosis regulator)
- DFFB (DNA fragmentation factor subunit beta)
- ITGB5 (integrin subunit beta 5)
- SLC25A14 (solute carrier family 25 member 14)
- AHSA1 (activator of HSP90 ATPase activity 1)
- FLAD1 (flavin adenine dinucleotide synthetase 1)
- ABCG1 (ATP binding cassette subfamily G member 1)
- EPHA3 (EPH receptor A3)
- APBA2 (amyloid beta precursor protein binding family A member 2)
- LYRM1 (LYR motif containing 1)
- CDC14B (cell division cycle 14B)
- CXCR3 (C-X-C motif chemokine receptor 3)
- CALM1 (calmodulin 1)
- CD1B (CD1b molecule)
- PARP2 (poly(ADP-ribose) polymerase 2)
- GAR1 (GAR1 ribonucleoprotein)
- AGL (amylo-alpha-1,6-glucosidase and 4-alpha-glucanotransferase)
- DNPH1 (2'-deoxynucleoside 5'-phosphate N-hydrolase 1)
- NOP14-AS1 (NOP14 antisense RNA 1)
- PPP1R17 (protein phosphatase 1 regulatory subunit 17)
- ELK1 (ETS transcription factor ELK1)
- DPY19L2P2 (DPY19L2 pseudogene 2)
- HADHB (hydroxyacyl-CoA dehydrogenase trifunctional multienzyme complex subunit beta)
- ALDH9A1 (aldehyde dehydrogenase 9 family member A1)
- ITCH (itchy E3 ubiquitin protein ligase)
- COPE (coat protein complex I subunit epsilon)
- DAXX (death domain associated protein)
- TMEM230 (transmembrane protein 230)
- IGSF3 (immunoglobulin superfamily member 3)
- UBE2J1 (ubiquitin conjugating enzyme E2 J1)
- APMAP (adipocyte plasma membrane associated protein)
- ARID5B (AT-rich interaction domain 5B)
- ENPP1 (ectonucleotide pyrophosphatase/phosphodiesterase 1)
- CLIC4 (CLIC family member 4)
- NRCAM (neuronal cell adhesion molecule)
- CPNE6 (copine 6)
- NUP188 (nucleoporin 188)
- CD164 (CD164 molecule)
- KNOP1 (lysine rich nucleolar protein 1)
- CD24 (CD24 molecule)
- ALDH1A2 (aldehyde dehydrogenase 1 family member A2)
- COX7A2 (cytochrome c oxidase subunit 7A2)
- ITGB6 (integrin subunit beta 6)
- HLA-DRA (major histocompatibility complex, class II, DR alpha)
- ISG20L2 (interferon stimulated exonuclease gene 20 like 2)
- GRK5 (G protein-coupled receptor kinase 5)
